Gene set: BRD-K82335556
Species: Homo sapiens
Database: Harmonizome dataset LINCS L1000 CMAP Chemical Perturbation Consensus Signatures
Set type: small molecule perturbation
Association: gene-small molecule associations by differential expression of gene following small molecule perturbation
Measurement: gene expression by L1000 assay

Increased expression (45):
- PHKG2 (phosphorylase kinase catalytic subunit gamma 2)
- KCNK2 (potassium two pore domain channel subfamily K member 2)
- GASK1B (golgi associated kinase 1B)
- MAP2K7 (mitogen-activated protein kinase kinase 7)
- SLC7A10 (solute carrier family 7 member 10)
- TLR4 (toll like receptor 4)
- BCAS1 (brain enriched myelin associated protein 1)
- CMKLR1 (chemerin chemokine-like receptor 1)
- HNMT (histamine N-methyltransferase)
- OSMR (oncostatin M receptor)
- ITGB6 (integrin subunit beta 6)
- PTPRB (protein tyrosine phosphatase receptor type B)
- AQP4 (aquaporin 4)
- PEX2 (peroxisomal biogenesis factor 2)
- ZMYM2 (zinc finger MYM-type containing 2)
- FGFR2 (fibroblast growth factor receptor 2)
- NRSN2 (neurensin 2)
- TAOK1 (TAO kinase 1)
- CDC42EP4 (CDC42 effector protein 4)
- TNFRSF13B (TNF receptor superfamily member 13B)
- RAP1GDS1 (Rap1 GTPase-GDP dissociation stimulator 1)
- CCN6 (cellular communication network factor 6)
- HIP1 (huntingtin interacting protein 1)
- SWAP70 (switching B cell complex subunit SWAP70)
- MRAP (melanocortin 2 receptor accessory protein)
- SOSTDC1 (sclerostin domain containing 1)
- ARSB (arylsulfatase B)
- SLC49A3 (solute carrier family 49 member 3)
- ALCAM (activated leukocyte cell adhesion molecule)
- GJC2 (gap junction protein gamma 2)
- MYO5A (myosin VA)
- SLC7A2 (solute carrier family 7 member 2)
- BRINP1 (BMP/retinoic acid inducible neural specific 1)
- ATOSB (atos homolog B)
- PODNL1 (podocan like 1)
- KRTAP1-1 (keratin associated protein 1-1)
- CACNA1G (calcium voltage-gated channel subunit alpha1 G)
- GRB7 (growth factor receptor bound protein 7)
- ALDH7A1 (aldehyde dehydrogenase 7 family member A1)
- GPR183 (G protein-coupled receptor 183)
- DAGLA (diacylglycerol lipase alpha)
- CMKLR2 (chemerin chemokine-like receptor 2)
- CADM3-AS1 (CADM3 antisense RNA 1)
- EPAS1 (endothelial PAS domain protein 1)
- MOG (myelin oligodendrocyte glycoprotein)

Decreased expression (42):
- PAFAH1B1 (platelet activating factor acetylhydrolase 1b regulatory subunit 1)
- ABCF1 (ATP binding cassette subfamily F member 1)
- CRISP3 (cysteine rich secretory protein 3)
- SLC7A9 (solute carrier family 7 member 9)
- RNF8 (ring finger protein 8)
- CD2AP (CD2 associated protein)
- PANX1 (pannexin 1)
- RHEBP1 (RHEB pseudogene 1)
- MYLK3 (myosin light chain kinase 3)
- MAN1A2 (mannosidase alpha class 1A member 2)
- MDC1 (mediator of DNA damage checkpoint 1)
- ZSCAN9 (zinc finger and SCAN domain containing 9)
- TESPA1 (thymocyte expressed, positive selection associated 1)
- HS2ST1 (heparan sulfate 2-O-sulfotransferase 1)
- LARP4 (La ribonucleoprotein 4)
- MPP1 (MAGUK p55 scaffold protein 1)
- C1orf105 (chromosome 1 open reading frame 105)
- SNHG14 (small nucleolar RNA host gene 14)
- SIRPG (signal regulatory protein gamma)
- ROR1 (ROR family WNT receptor 1)
- CSTF2T (cleavage stimulation factor subunit 2 tau variant)
- ST3GAL6 (ST3 beta-galactoside alpha-2,3-sialyltransferase 6)
- TRAT1 (T cell receptor associated transmembrane adaptor 1)
- KCNC3 (potassium voltage-gated channel subfamily C member 3)
- CALML4 (calmodulin like 4)
- SFRP1 (secreted frizzled related protein 1)
- RAB22A (RAB22A, member RAS oncogene family)
- TAP2 (transporter 2, ATP binding cassette subfamily B member)
- IGF2BP3 (insulin like growth factor 2 mRNA binding protein 3)
- ZBTB18 (zinc finger and BTB domain containing 18)
- TNFSF4 (TNF superfamily member 4)
- RO60 (Ro60, Y RNA binding protein)
- MLXIP (MLX interacting protein)
- MLYCD (malonyl-CoA decarboxylase)
- AUNIP (aurora kinase A and ninein interacting protein)
- PGLYRP4 (peptidoglycan recognition protein 4)
- DHRS1 (dehydrogenase/reductase 1)
- ATP1B1 (ATPase Na+/K+ transporting subunit beta 1)
- ARHGEF18 (Rho/Rac guanine nucleotide exchange factor 18)
- EPHA1 (EPH receptor A1)
- DHX16 (DEAH-box helicase 16)
- CDK6 (cyclin dependent kinase 6)
